Set: GSE93674_2_v_3_ezh2_mouse
Species: Mus musculus (genes given as human orthologs)
Database: Harmonizome dataset RummaGEO Gene Perturbation Signatures
Description: wild type non rgc strain c57/bl6 retina age p0 vs ezh2 knockout rgc strain c57/bl6 retina age p0 (RummaGEO, )
Study: GSE93674
Link: https://rummageo.com/term-search?q=GSE93674
Set type: gene perturbation
Association: gene-gene perturbation associations by differential expression of genes across RNA-seq samples from NCBI GEO
Measurement: gene expression by RNA-seq

Increased expression (1062):
TENM2, ADAP1, GRXCR1, SYT16, ZNF329, ARMH4, RAPGEFL1, AADAT, MARCHF2, NOS1, SYNJ2, TRIM2, GALNTL6, MINDY3, PIK3CD, DOCK9, WSB2, ICA1L, VGF, RHOV, EFNA3, OSBPL8, CCER2, SLC6A7, LMTK1,
SEPTIN3, L1CAM, TLN2, LYRM9, CHD5, FAM124A, PIRT, CLGN, KIF1A, PRKCB, FUT9, CDK14, CAMK2D, TBC1D30, HS3ST2, OAS3, HSPA12A, PRKAR2B, GABRA5, MCF2L, PAOX, HOMER1, FAM110C, KCNC2, FBXO22,
C1orf216, TTBK2, CD200, PPP1R16B, EBF4, CALB2, PTPRN2, GPRASP3, ARPP21, ANKRD45, PRKAA2, STX17, ITGA9, LYPD1, NYAP2, CEP170, RIT2, STX7, PTCHD4, KITLG, KCNU1, FAM219A, ZDHHC9, ZNF239, NTM,
P2RX3, RTN4R, RAB4A, FBXO41, STXBP5L, AACS, USP14, STARD3NL, HK1, KCTD16, PPP2R2C, SFXN3, BMERB1, MAP7D2, POLR3K, SLC35F2, NKAIN3, RBFOX3, ELMO1, RAB6B, CORO2A, FRRS1L, ZNF354C, CADM2, MINDY2,
STK32B, PPM1E, FAM237B, CTXN3, PHF14, SDR39U1, UBE2V2, PTPN5, SLC24A3, ASTN2, RELL2, WDR44, UNC13C, GRM3, LIMK2, RNF152, KCTD12, SLITRK4, GDAP1L1, HCN2, ITGAD, ZBTB8B, CAPN7, TAFA2, MPV17L,
ARPC5, SEMA6A, ARHGEF15, APLP1, MYO5B, TAB3, EPS15, LOC728392, SYT4, SLC9A6, JUP, DCX, MTMR11, GAP43, PPP3CB, TRPC6, CPS1, RTN1, CXXC4, DDAH1, TBX20, ALK, SV2A, AFP, ASNS,
SLC29A4, SCN2A, CLVS2, SH3KBP1, SPRYD3, DIXDC1, NRXN1, RAPGEF4, PKIA, FABP3, TTLL7, CFL2, TMEM130, ALKBH8, SPOCK3, WASHC2C, ST6GAL2, MAP3K21, GALNT9, GLRB, CCDC148, PCYT1B, AZIN1, PCDH11X, ADORA1,
PDXK, ADRB3, BTBD10, SNAP25, WNT4, HMGCS1, PCBD1, EEIG2, KLHL3, NIPA1, SRPK2, RBMS3, UNC5D, ADCYAP1, LXN, RNF113A, HRK, VAPB, ARFGEF1, IQSEC2, PCDHA3, DIRAS2, NTRK2, STAU2, REPS2,
RBPMS, SYNJ1, MMP24, NAPG, SCX, PRLHR, DDX25, MPP2, STK32C, SIK1, RGS7BP, OPRL1, GPR21, RASGEF1A, FRMD3, TENM1, AHR, GGPS1, CFAP276, CAPN1, GP1BB, EML2, TRNP1, REEP5, LRRC36,
JAK1, CLEC2L, NAA15, DDI2, INPP1, LRP11, POMK, BMPER, ME1, TVP23A, PCDHA2, ZNF641, CARNS1, SH3GL2, SLC24A2, STEAP2, PIK3C2G, FSTL5, PTPRM, SLC17A6, TMEFF1, NRP1, KIF3C, CA11, ATP2B3,
RAB11A, AKAP7, OPN4, DBNDD1, GABRG1, IDH1, SCOC, KCNA6, KCNK10, CEND1, EPB41L3, PAK5, RAB27B, CARD11, RRM2B, ASTN1, VSNL1, CLVS1, THSD7B, MAGED2, ABLIM1, SGCZ, LGI1, TTL, PALM,
SPHKAP, DOK6, STX12, MTSS1, SLC41A3, UBE2D1, SNTG1, TMEM44, MMD, ANKRA2, MYH2, LYPD6B, CADPS, EFR3B, KCNAB2, TTC28, RALA, NAP1L5, SUSD4, USP25, CHRM3, ADGRG2, ANKRD29, SV2C, TMEM229A,
ALDH1B1, PCDHAC1, PDHA1, SCRN1, KLF7, LRFN5, CAMKK2, INPP5F, KCND2, ADCY1, ACHE, BRINP1, UBASH3B, RTN3, EBF1, GPR153, TUBB2A, TMEM150C, CALN1, TRPC1, SESTD1, PNMA8C, ANKS1B, MARCHF4, KLF8,
TMEM229B, PPP1R1C, ANO4, VAV3, TAFA4, SLC2A13, GNG3, RCAN3, NEGR1, CAPN5, LRFN1, NOX4, TMEM74, PTPRR, LINGO1, NAV3, GABBR2, KIF5A, SLC35F4, CPE, PCNX2, KCNS2, CASK, CPLX1, ZNF326,
DOK7, TSPAN12, WNT3, MACROD2, ACBD5, EPHA6, MTUS2, PCDHA1, FBLIM1, SDK1, SPTLC2, APLP2, TBC1D12, HIVEP2, CSDC2, CACNG2, PCDHA5, OLFM2, GABBR1, TMEM252, SLC6A4, PREPL, GNB4, KLC1, GPRASP2,
KIAA0319, VAMP2, OSBPL5, GOPC, MGAT3, ISL1, PAFAH1B1, DZANK1, PBX3, CACNB4, DCUN1D4, RBMS1, SLC17A8, SMS, GLRA3, TCEAL3, HPS3, TMEM14A, RGS7, RANBP6, DYNC1I1, CCSER1, KCTD4, NRN1, TTC22,
KCNMB2, GIPC2, POU6F2, YWHAH, PTEN, SPMIP4, CAMK2N1, SLC4A10, PGR, KRT222, NDST4, AMPD3, OCRL, LRRC55, GRIN3A, CD55, GNA14, ERO1A, SNCAIP, DMTN, MYO1B, FAM241A, DRAXIN, CCDC88A, ISL2,
GRB14, KTN1, SEMA4F, ZNF697, STX1B, PAK6, DPP6, LRCH2, ST8SIA3, HTR1B, RPH3A, RPRM, SEMA3E, ANKDD1A, RGS10, CLCN5, FNDC5, TMEM117, ZFYVE9, TRIP4, EID1, RTN4, ZC2HC1A, GPD2, NT5DC3,
ELAVL3, MAGEE2, MINAR1, RGS6, CPNE8, C12orf75, PALM2AKAP2, CACNG5, PNMA3, RABGAP1L, B3GALT2, LSM11, TSPAN6, PLK2, ABLIM3, SH3BGRL, EHD3, DPP10, ANKRD12, GPR161, DSCAM, KCNV1, NALCN, TPM1, CELF6,
PCDHA7, PRKCQ, INPP4A, MICU3, GABRR1, PLPP2, BASP1, AKAP5, SERPINI1, TUNAR, EMC9, CCDC184, GPRIN1, CA10, ARMCX6, USP13, PRKCZ, FNBP1L, TBC1D16, REEP2, TTC3, OSBPL6, TANC2, FAM131C, FAM217B,
SNCG, TPGS2, SLC6A19, CYP4X1, CELF4, RAPH1, SYT1, MAPT, EPHA5, SPRN, COL26A1, CELF5, TMEM63C, EEF2K, JPH3, BICD1, RGS20, MARVELD2, LHFPL1, RAB3B, SLC9A7, CNIH2, KCNH7, TBC1D19, TSPAN17,
SOX6, ERC2, TSHZ2, NWD2, PANX2, GPCPD1, PJA2, NFE2L3, ACSL5, ATCAY, REEP1, HPGD, PTPN3, FKBP1B, SNPH, JAZF1, AKAP12, ABCB9, GABRG2, SCN3A, MATCAP1, MDGA2, SEMA3A, SNTG2, LY6H,
FAM20C, SNRPN, BTBD8, NLN, PAQR8, STMN3, FAM78B, CAPN2, ECPAS, CDH18, LGI2, LRRC75B, ANKRD34B, EHBP1, KIDINS220, ZNF558, EPB41L1, GNG4, ACOT7, XPR1, FRY, HECW2, GABRB2, PLCB4, BKGD,
PAQR7, SPATA7, AP2B1, MGAT4A, FDFT1, GREM2, NAPB, JAKMIP2, RORA, RXRG, NAP1L2, CHRNB3, CLU, PPFIA4, TNFRSF11A, NELL1, FBLL1, KCNH4, YWHAG, UBE2QL1, ADAM7, CRHR1, TMEM132C, B3GAT1, SLC8A1,
AKAP6, APBB2, SGSM2, CDS1, PDE4A, YWHAB, SCRT1, KCNC1, CLXN, RNF214, TRPC3, TOM1L2, ORAI2, LANCL3, CHM, CNTNAP2, ETNK2, PDE4D, ACTR2, TRIM67, BDKRB2, UFSP1, PCDHA11, RIMKLA, GNG10,
TGFA, NMNAT2, DPYSL3, ARHGEF9, SNCA, CPNE9, ARL8A, DNER, SAMD12, MYO18B, TCEAL5, PAPPA, ZNF575, RAMP3, GABRA1, PMFBP1, CALY, INHA, SYTL2, PCDHAC2, LPGAT1, ADCYAP1R1, GABRB1, CTNNA2, FAM240B,
RASGRP2, CCDC68, FAM13B, LRRTM3, NKAIN2, HAS3, CIB2, TMEM163, CLSTN2, TMEM151A, DCLK1, FRMPD4, CLEC12B, RGS4, SCML4, GABRB3, SNX10, TMOD2, ADGRA1, LRRC3, DOP1B, CYP4V2, SRCIN1, CNTNAP4, PHYH,
VPS29, SHISA7, SERPINB12, KCNQ3, RBPMS2, MICALL1, ACACA, BLCAP, SERTM1, RAB9B, FUT8, S100A10, ACTR3B, CCDC112, SLC41A2, ERICH3, PTGER3, KYNU, PCP4, POU4F1, FST, IRX2, TRPA1, GARNL3, KIAA1549L,
ARPP19, PRKCE, PCMTD1, ABLIM2, GRIN2B, IGF1, ZDHHC17, RNF14, TRPV2, CAMK2A, OPCML, RBFOX2, TES, KCNC4, FAM131B, NYAP1, SATB2, CCDC73, KIF5C, NOL3, TRAPPC2, KCNQ2, POU4F2, PLPP1, IL1RAPL1,
WDR12, THY1, SHC4, RTN4RL1, MBLAC2, BBLN, SCG3, PALM3, SPATS2L, OSBPL1A, ARG2, B3GNT7, RAB6A, ARL2, KIF21B, NFASC, MAPK8, DYNC1I2, MAPK9, C8orf34, ELAVL2, CLTRN, RBFOX1, NAB1, PGM2L1,
MYH13, ARMCX1, RNF130, KIF1B, CCDC85A, PRELID2, ADD2, PDE4B, EPM2AIP1, MYT1L, DAGLA, RESP18, SLC35A5, PAK1, CNTN5, NRG3, ARMCX2, SLC8A2, TMEM151B, UCHL1, SEZ6L, CDK5R2, B3GAT2, ATL1, MLLT11,
SANBR, ADAM19, ATP8A2, FGF12, TSPYL5, GLDN, NDRG4, CHL1, SLITRK3, SNAP91, RXFP3, SLC18A2, RETREG1, CPNE4, ADARB1, NTNG1, CRMP1, GNL3L, HPCAL4, GIMAP8, GLS, LINGO2, MTURN, LRRCC1, SC5D,
MGLL, HCAR2, SPAG6, HSPA12B, DPYSL5, CCDC106, ISLR2, PHACTR3, CXADR, NCAN, CDA, NPAS4, KLHL23, RELN, KSR2, COCH, SGIP1, EML1, RNF157, NIPAL2, IRX6, AMPH, MYO5A, TUB, RALGPS1,
ICA1, GDAP1, NEDD4L, NAP1L3, TSPYL4, GRM5, RASIP1, KCNB2, MAGEE1, ATP2B2, LNX1, STK32A, ZC3H11D, TBR1, JAKMIP3, PHF24, NCAM2, RAP1GAP2, RCAN2, MAPK10, CCSER2, FNIP2, CBARP, BROX, GPRIN3,
FGF13, SLC6A15, KCNH5, CMPK1, TMEM184C, ACTR10, MSTN, KLRB1, KLHL32, CDKL3, B4GALNT1, RIMKLB, HPCA, CIPC, CD164L2, FAXC, ARHGAP26, SH3GLB1, ST8SIA2, SMPD3, GNAZ, EIF5B, SCN9A, CRISPLD1, MEF2A,
SSPN, SLC6A17, IDS, SLC22A4, ADAMTS5, LCK, RBM25, GOLGA7B, ZDHHC2, IRX1, GPR173, NTRK3, TTC9, TRO, RUNX1T1, NRG1, MMRN1, PLCB1, STMN2, CBFA2T3, EDIL3, GPC5, GRIN2D, GALNT14, PTPRN,
WDR13, TRIQK, EXOC6B, MAP4, SYT13, DISP2, RUFY3, SLC25A12, PRR18, PNMA2, RNF227, AMER3, ARHGAP36, DIRAS1, TMEM200A, HECW1, GPR85, SYNC, MTMR7, PCDHA6, CACNB1, SPOCK2, RUNX1, TRIM36, DNM1L,
WDR47, OOEP, CLMP, SH3BP5, CDH10, MAPRE2, ENPP5, LIN28B, TEKT5, B3GALT1, LMBR1, CREG2, WDFY1, PCSK2, ADRA2A, CYP2S1, ZMAT4, MYO3B, FXYD7, KIFAP3, ZHX1, C5orf24, SMIM17, SMIM18, THEM4,
NEFL, LDOC1, SCN1B, BAALC, KRT25, GRIN1, NRIP3, MAP1B, SYNPR, ZWINT, CEACAM16, ANK1, SLC67A2, CHRNA6, TMEM169, KCNK6, KNDC1, JAKMIP1, GPR158, SCAMP1, DIP2C, OSBPL10, ELAVL4, RO60, HS6ST1,
PDZD2, CYSTM1, FMNL1, NSG2, STUM, CYB561, SCN3B, KIF2A, MAOA, SLC45A1, PRKAR1B, UHMK1, TFAP2D, SYT7, CYRIA, PID1, RIMS2, JPH4, TMEM74B, BDNF, ASIC1, SMARCA1, ALCAM, TIPE1, SHH,
TUBB3, CDK17, SHROOM2, ID4, BEAN1, ATRNL1, SEPTIN6, GNAO1, GRK5, NELL2, SCCPDH, ATP2B4, GNAL, GNG2, SELENOI, MAP6, C11orf87, MARVELD3, SHOX2, RABEP1, LAMC2, APBA1, GPR26, BNIP5, GPR155,
RGS17, KIF26B, PCDHA9, SRGAP1, STRADB, ERC1, GABRA3, EEF1A2, TRHDE, SYT5, ARHGDIG, CDH7, MYADML2, DUOXA1, DNAJC6, PHYHIPL, SYN2, MAP9, INA, ARHGEF4, NBEA, GPRASP1, PLSCR5, MGAT4C, GRIP1,
IRX4, CAMSAP2, PAK3, NEFM, PLS3, KLHL13, PPFIBP1, AKT3, IGFBPL1, SKAP1, CGREF1, SCAI

Decreased expression (566):
NRF1, VCF1, TMEM200C, LLGL1, MED29, KLHL21, ZNF646, MTA2, KIF2C, UROD, RSPO2, TESK2, MFAP2, PC, WNT7B, KANK1, PITRM1, ZNF48, MYH7B, PCMTD2, NXNL2, GLUL, MAP3K3, RANBP3, KBTBD11,
EXOSC5, LHX9, REPIN1, CDC6, MARK2, PLCH1, INTS15, NRARP, TSSC4, KIAA1755, EFNA1, CSTF1, FANCD2, VASH1, RTKN2, TNS3, PKMYT1, CEP89, DLX3, YPEL2, DENND2A, IGSF8, RARA, MTFR2, CCKBR,
REEP4, NR2E1, NHERF1, SEMA3F, MYLK, INTS9, PIF1, RBP3, SF1, SEC24B, MEIS1, KDR, ACTN4, GLCCI1, TMEM276, NUMA1, MAPK7, PHACTR4, CCNJ, MAML1, OTUD7B, SYMPK, FOXD2, MACROD1, IGSF21,
TCF3, SOX8, SLC30A10, C8orf82, LAMA5, TRIM28, GANAB, EPHA8, HJURP, ZNF219, TRIB1, TSC22D4, ZBTB7A, DPF2, DCAKD, PGRMC2, LTBP3, ITGB5, IER5, SOCS7, ADNP, MXRA7, MEX3D, IRF2BP2, E2F6,
SLC2A1, SF3B4, JMJD8, TDP1, CDKN3, MTHFD1, GLTP, CCNK, C1QL4, TP73, ZBTB45, ATF5, SLC30A3, C1QL3, ZNF319, ZCCHC8, TMEM94, NUP205, EPOP, NFKB1, BMAL1, PAK4, PNRC1, CCNJL, ETV6,
LAMA1, RPL13A, NFIX, KIF19, MOXD1, GRB10, H2AZ2, HADHA, ZBTB7B, UBN1, CCDC97, DDR1, CHD7, NAGA, TTYH2, TBX3, MACROH2A1, MAZ, DYRK1B, TMEM107, SLC1A7, AFF1, MIF4GD, MSL2, RFX2,
BCL2L12, WDTC1, INPPL1, ZFP36L1, NHLRC2, DPYD, NDE1, EFCAB14, NMNAT3, SHISA8, ARHGAP39, DENND2B, KCNA5, EFS, AAMP, SIPA1L1, MAP7, CASP2, ABTB2, EPHA2, PCBP4, FZD8, FAM53A, GRM2, PRDM13,
ORMDL2, INO80B, EHD2, ETV4, E2F8, RPIA, PACSIN2, USF2, SAV1, PKN2, EPB41L2, PLXNB2, PPP2R5D, LRWD1, DOC2B, FRMD4B, DLL4, CDK8, RAD54L, PRDM1, RBL1, TUBB6, GTPBP1, CA2, TP53I13,
BAG6, PRKAB1, CDCA2, ZNF281, PBX2, FGFRL1, SLC1A2, BRPF1, HES6, PYY, PTOV1, DLGAP5, MYCN, LRTM2, FBRS, TACC3, FAM53B, ESPN, ZBTB2, HMX1, CHERP, SSBP4, CHCHD10, CNPPD1, INTS5,
DPP9, RPL28, SH3BP4, KIF20A, KRT15, JAM2, WRAP53, HROB, ZNF710, TTF2, WTIP, SMTN, GNAI2, RPF1, CASP6, DDX41, SRSF9, GAS1, MOCS3, S100G, MED9, CACTIN, CDK4, ZNF787, SKP2,
ZFYVE21, KLC3, MEGF10, NPM3, KRT19, PHF12, SUSD6, FOXO6, AK2, ACTR8, TMEM39B, NUP62, PRKCSH, ADAMTS4, EMG1, CITED2, MPDZ, HRH3, ZNF395, DLL1, H2AC19, RNF216, GAB1, SMPD2, SHMT2,
IFRD2, TMEM39A, GADD45G, POLD1, NDRG1, POC1B, MOGS, MTA1, EGLN2, IGSF9, ZNF865, CXXC1, FANCE, SLC1A5, RPL18, ARNT, KCTD15, ARF6, TNFAIP6, GPRC5B, LLGL2, OAZ1, MDK, SERPINH1, DHX32,
DVL2, RHBDF1, SORBS3, TRAF2, SH3GL1, RUVBL2, UBE2I, FAM222A, CNOT3, CDCA8, CDC45, RPS7, MELK, CRYM, PARD6B, VPS37C, TCF7L2, DHX37, CCDC86, TLE3, MEF2D, MDGA1, DTX4, CYP26C1, RPL27,
MEN1, PIP4K2C, PELI2, FOXJ1, FRMPD1, TGM2, RRP9, IRF2BP1, NR2F6, VPS72, KIF18B, VPS37B, RNF44, NXPH4, IQGAP3, VARS1, CDK2AP1, TUBG1, CTSF, RPL13, NELFA, GEN1, SHMT1, WBP1, PTPRK,
UBL3, ARHGEF39, NADK2, DDB1, POLDIP3, ELMO2, SS18, HNRNPL, CENPM, IER2, RBM20, AMMECR1, POLG, YIF1A, UNC119B, KIT, TMEM115, LSR, SP1, NCAPD3, GAD1, SMAD7, DHX38, SOX3, FASTKD4,
OTX2, GINS2, PHF21B, GLMP, OSBPL3, PIM3, METRN, FRMD5, SDF2L1, FXR2, INSM1, NUAK2, AKT1S1, KDM8, GATAD2A, TCF19, U2AF2, AXIN1, OTUD1, CUTA, TMEM161A, KIAA1671, NXN, HAP1, ZNF593,
BAIAP2, ELF2, TMEM63A, NPEPL1, TFAP2A, PRCC, MED24, NDUFS7, MXD3, SLC12A4, PPARD, UBAP1L, BCL9L, RHPN2, ADISSP, ATAD2, CNOT10, TBL2, DUSP23, SHROOM3, RUNX2, EXOSC3, ZBTB1, DDX39A, CLIC4,
IER5L, TRIP6, LIMD1, GPR157, ZNF217, ADTRP, PODXL, POLA2, SMG9, ANLN, ALDH16A1, COX4I2, PXN, RNF40, DACT3, LONP1, TGFB3, BRD1, EEFSEC, PRRG2, MN1, RPRD1B, POFUT3, WHRN, TMEM106C,
MIDN, YY1, PLEKHB1, DNMT3B, WDR76, LINGO3, COX17, TTK, ESPL1, IDH3G, CRX, EEF2KMT, CCNB2, LZTS2, LRP4, TENT4A, NFYC, PPP1R15B, CECR2, NOTCH3, RSPH1, EFNB1, PARP1, ZNF385C, RAX,
MRPL37, MIDEAS, WWOX, PRMT2IP, SIN3A, SRPRB, COL2A1, FOXO4, MYCL, ITPKA, CASZ1, SLC38A3, PREX1, SEMA5B, NSL1, PLAAT3, CMTM7, ANKRD54, BCL2L13, CNGA3, DNPH1, GLIS2, CXCL14, THAP11, ALKBH5,
IPO8, PLEKHO1, CTBP2, STIL, SEMA4C, TP53, GCNT4, FRMD8, FANCI, RBM15, EZR, HADH, BCKDK, DCAF8, CDC14A, PRC1, SAPCD2, PTF1A, TGIF2, PCBP1, KIF14, TEAD2, CCND3, NOTCH1, CD320,
ACSF2, CDON, EBNA1BP2, KSR1, SF3A1, MSI1, GGA1, CPLX4, GTF2H3, FIZ1, PALB2, UBE2T, NAF1, IGF2BP1, NKD1, CASKIN2, NCLN, STK11, PIAS4, DGKD, MFNG, AUH, ACIN1, GPN2, PKDCC,
NTNG2, C17orf58, ZNF516, ANKRD33B, MEP1A, PELI3, NUP188, CRELD2, SLC43A1, LIPE, CACNG3, RCOR2, OTOP3, G3BP1, TROAP, CHTF18
